Gene list: CB-84-FA85_0.01uM
Species: Homo sapiens
Database: Harmonizome dataset NIBR DRUG-seq U2OS MoA Box Gene Expression Profiles
Description: Dose=0.01uM (Novartis)
Set type: drug perturbation
Association: gene-drug perturbation associations by differential expression of gene following drug perturbation
Measurement: gene expression by RNA-seq

Increased expression (5):
- MCM4 (minichromosome maintenance complex component 4)
- ARHGEF39 (Rho guanine nucleotide exchange factor 39)
- RHOG (ras homolog family member G)
- PPDPF (pancreatic progenitor cell differentiation and proliferation factor)
- PHPT1 (phosphohistidine phosphatase 1)
